Organism: Homo sapiens
Source: Enrichr library LINCS L1000 Chem Pert
Set type: genes differentially expressed after treatment with a drug or compound
Resource: https://clue.io/

Up-regulated or higher (87):
ACO2, C6orf62, COQ8A, LIMCH1, CPNE6, DPF2, ITGA6, ITGA5, IDUA, SASH3, SYNRG, SYTL2, NR0B2, FBXL12, HSPG2, PKP3, AFF1, PREPL, AP1S1, LAMP2, GAPDH, TBC1D1, KLHL26, ITGA2, LCN2,
TBC1D9B, HAVCR1, EPS15, MELK, APOA1, P2RY13, WASHC3, ASB4, NR0B1, CLTA, PHC1, RELB, GOLGA1, NOTCH1, MPZL1, ITCH, ITGB4, LHCGR, EHD2, ATP6V0E1, TGM2, MIS18A, NR4A2, HSP90B1, IL16,
ADRA1A, MAPRE3, PTK2B, PTMA, KDM5B, BATF, PTPRC, BCL6, CCT8, HUS1, ISOC1, DTNA, CFH, CIZ1, ATP5MG, REEP4, DSG2, CPOX, RTN3, NRXN2, CASKIN2, MOG, HIGD2A, ETF1, MAP3K3,
KCNQ2, IFIT2, OSM, MARS1, HUNK, FAM234B, ASMTL, CMAS, DYRK1B, P2RY2, HADHA, RETREG2

Down-regulated or lower (99):
AASDHPPT ABHD2 ACO2 ACOX3 ADM AICDA AIMP2 ALDH1B1 ALDH9A1 ALDOA AOX1 AP1M2 ARID5B ASB1 ASGR1 ASGR2 ATP6V1D ATXN7L1 BABAM2 BAX BEND5 CACNA1I CACNB1 CALD1 CALM1
CASP3 CCDC28B CCL5 CD28 CD320 CD47 CDKN1C CEP164 CFLAR CHIC2 CHL1 CLEC1B CLEC2B CRYZ CYP3A43 CYP4B1 DAXX DDR1 DDR2 DLK2 DNAH9 DOK4 EGFR EGR1 EHMT1
EPHA4 ETFB FAIM FAM13A FAM149B1 FAM174B FFAR2 FOXO4 FPR3 FST GAP43 GET1 H2AC8 HAMP HROB IL1B KDELR2 LINC01565 MAP4K4 MEST MTCL1 MYO10 MYO15B NENF OXA1L
PCM1 PHKG2 PLA2G15 PPARG PPP1R17 PSME2 PTPRF RBM12B RFX5 RNASEH2A RPN1 SH3BP5 SOD2 SQLE SRGN STAT5B TNFRSF4 TUBB6 TWF2 UBE2L6 ZPBP ZSCAN12 ZSCAN16 ZYX

Set: CPC014 HA1E 6H-BRD-A20697603-10.0
